# Investigation Monocytes Chemotherapy Avastin GSE70404 1

Organism: Homo sapiens
Source: Enrichr library RNAseq Automatic GEO Signatures Human
Set type: genes differentially expressed between conditions of a GEO RNA-seq study

Up-regulated or higher (250):
AC002984.2, AC006014.8, AC006946.12, AC008074.1, AC010240.2, AC079807.3, AC092881.1, AC124914.3, ACKR3, ACOT11, ACVR1B, ADAM17, ADAMTS2, AF165138.7, AGFG1, AHR, AK3P5, AKIRIN2, AL078584.1, ANO7L1, APOA2, ARGFXP2, ARL4A, ARRDC3, ARSI,
ASB14, ASPH, ATOH8, ATP5PDP4, ATP6V0C, B3GNT5, B4GALNT2, B4GALT4, BAIAP2L1, BCAT1, BTBD19, C16orf89, C3, CCDC17, CCL20, CCL4, CD177, CDKN1A, CEP295NL, CHKA, CHRNA7, CIMAP1A, CLCF1, CORO2A, CPM,
CSGALNACT2, CTB-50E14.5, CTNNB1, CXCR4, DCTN4, DDIT4, DIPK2B, DNAAF1, DNAAF9, DOCK8-AS1, EAF1, EIF4EP1, ETS2, F5, FABP7, FCAR, FKBP5, FNDC9, FOSL1, FOSL2, FOXO3, GABARAPL1, GABRB2, GBP6, GDF11,
GFOD1, GPR160, GRINA, HBEGF, HMGB1P23, HMGB2, HNRNPA1P35, HSD17B2, HSP90AB4P, HTR1DP1, ID2, IER3, IER5L, IL10, IRS2, JAG1, JDP2, KCNE1, KCTD5, KLF7, KLF9, KLHL2, KRT18P31, LAMC1, LAX1,
LCN2, LDHA, LHFPL2, LMNA, LONRF3, LRRC37A15P, LTF, MACROH2A1, MAFB, MAFG, MAGIX, MAP1LC3B, MAPK6, MAPK7, MCOLN3, MDM2, MED26, MELTF, MERTK, MKI67, MMP19, MMP9, MTCO3P23, MTCYBP3, MTHFD1L,
MTMR3, MTND5P32, MUC1, NDRG1, NET1, NICN1, NLRP3, NOCT, NPM1P26, NPM1P37, NR1I3, OLAH, OLFM4, OLR1, P2RY1, PABPC1P3, PDK4, PER1, PER2, PFKFB3, PHAF1, PHC2, PIGR, PLBD1, PLIN2,
PLP2, PLPP3, PPAT, PPFIBP2, PPP1R1A, PROSER1, PSMD8P1, PTGER2, PTK2B, QSOX1, RELL1, RFX2, RGCC, RGS17, RGS17P1, RIOK3, RNASE4, ROCK1, RP1-179N16.3, RP11-114M5.1, RP11-12A2.1, RP11-157K17.5, RP11-170L3.4, RP11-254B13.4, RP11-272L13.4,
RP11-295K3.1, RP11-380G5.3, RP11-391L3.5, RP11-420A21.1, RP11-44D5.1, RP11-460E7.8, RP11-507K12.1, RP11-548H18.2, RP11-668G10.2, RP11-925D8.3, RP11-95M15.2, RP13-93L13.2, RP5-1000K24.2, RPL34P21, RPL7L1P3, RPS20P31, RPS2P44, S1PR3, SAP30, SCRG1, SDC4, SEC62, SEMA6B, SERPINE1, SKIL,
SLA, SLC10A2, SLC11A1, SLC16A6, SLC35E4, SLC36A1, SMG7, SMIM3, SNRPCP4, SOX4, SPDYE6, SPIN4, SRGAP1, STX1A, SYN1, TAMALIN, TEX2, TGFB1I1, TGM4, THBD, THBS1, TIPARP, TLE1, TLL2, TLR2,
TMEM198B, TMEM39A, TMEM52B, TOMM40L, TPST1, TRAF3IP2, TRIM11, TSPAN14, TUBB6, UBAP1, UBE2V1P1, ULK4P2, UPP1, USP3, VAT1, VEGFA, VIM, VWA7, ZBTB43, ZDHHC3, ZFAND5, ZFP91-CNTF, ZFP92, ZNF281, ZNF788P

Down-regulated or lower (250):
AASDH, AC013264.1, AC083899.3, ADAMTS6, ADGRE3, AGAP1, AGPAT5, AL592183.1, ALKBH7, AMOT, APOL2, APOL3, APOO, ARHGAP25, ARL4C, ASPHD2, ATM, ATP10D, ATPSCKMT, AURKA, BBS9, BCAT2, BCL2, BCS1L, BLNK,
BTF3L4P2, BTN3A1, BUB3, C10orf88, C11orf98, C8orf33, CA8, CACNA2D2, CAMK1D, CAMK2D, CBLN3, CD160, CD300A, CD40, CHCHD4, CHST2, CIITA, CNBP, COP1, CPED1, CSF2RB, CTBP2, CXCL9, DAPP1, DDB1,
DDX1, DKC1, DROSHA, DYRK2, EFNA4, ELAPOR2, ELP1, ERBIN, ETS1, EVL, FAM117A, FAM156B, FBF1, FBXO25, FBXO4, FCGR1BP, FCMR, FDX2, GAR1, GARRE1, GBP1, GBP2, GBP4, GBP5, GDPD5,
GLT8D1, GNL3, GPA33, GPATCH4, GSDMD, GUK1, GVINP1, GZMA, GZMB, GZMH, HDAC9, HINT1, HIVEP2, HLA-DMB, HLA-DPB1, HLA-DRB1, HLA-F, HNRNPUL2, HYI, IGHA2, IGHM, IGKC, IGLL5, IKZF2, IL18BP,
IL2RB, IL4I1, IL6R, IMP3, ING4, INPP4B, INPP5E, INSIG2, INTS5, IRF2, ITPR1, JADE1, JCHAIN, JMJD7, JPT2, KBTBD3, KIR2DL1, KIR2DS2, KLF12, KLHDC4, KLRB1, KLRC4-KLRK1, KLRG1, KPNA1, KRABD2,
LARP7, LMAN2L, LMBRD2, LMNB1, LRIG1, LSM4, LTB, LYSMD2, MAGEF1, MAP2K4, MBP, MCAT, MCCC2, MCM3, MESD, MIB2, MIF, MLLT6, MNAT1, MRPL38, MRPS6, MTG1, NAGK, NBPF15, NCOA5,
NELL2, NEMP1, NFATC2, NLGN2, NOMO3, NOSIP, NPAT, NR3C2, NUP160, OPTN, OSBPL5, PARP11, PCNA, PDCL3, PEBP1, PEX11B, PGRMC2, PKD1P5, PLCL2, PLD4, PLEKHB1, POC1A, POLG, PPM1K, PRF1,
PSEN2, PSMB4, PSMB8, PTCH1, PTPN13, PTPN4, RAB11A, RAB28, RABEP1, RAD1, RAP2A, RAPGEF3, RASSF1, RASSF3, RCBTB1, RCC1L, RCN1, RFC2, RFX5, RIOX1, RNF123, RNF34, RP11-15J10.1, RP11-75L1.2, RPA1,
RPAP3, SACS, SAMD9, SCAMP3, SETBP1, SETDB2, SLAMF7, SMARCC1, SNRNP200, SNX25, SPINT2, SPOCK2, SRSF1, STEAP4, TAF4B, TAP1, TBCEL, TIAM1, TMC8, TMEM131L, TMEM200B, TMEM263, TNFSF10, TNRC6C, TRANK1,
TRBC1, TRBC2, TRDC, TRGC1, TRIM21, TRIM32, TSPYL4, TTC1, UNC5CL, UNK, UQCC2, WDR54, WDR6, ZBED10P, ZBTB46, ZC2HC1A, ZDHHC16, ZG16B, ZNF184, ZNF266, ZNF300, ZNF420, ZNF703, ZNF831, ZSCAN5A

Study: GSE70404
